Gene list: Moxonidine-17 mg/kg in CMC-Rat-Heart-3d
Species: Rattus norvegicus
Database: Enrichr library DrugMatrix
Set type: genes differentially expressed in rat or human cells and tissues after a compound
Resource: https://ntp.niehs.nih.gov/drugmatrix/

Up-regulated or higher (273):
Ugp2, Junb, Kdelr1, Marchf6, Tmem50a, Hspb8, Per1, Vegfa, Npm1, Gsta2, Dusp2, Foxa3, Retsat, Pofut2, Dcph1, Atf3, RT1-Da, Hprt1, Slc25a30, Myh9, Tsen15, Eif3h, Jun, Hspa8, Npy,
Ggh, Adamts1, Ppp1ca, Pdlim3, Esd, Plat, Hspb7, Clic2, Rab11b, Bri3, Hopx, Use1, Rrp7a, Brd2, Ldhb, Map2k5, Col6a3, Gda, Egr1, Alas1, Pde4dip, Chkb, Klf6, Dapk1, Dcxr,
Acadm, Dlc1, Lcp1, Ptp4a3, Ndufa5, Myadm, Rpl29, Lyz2, Gipc2, Glod5, Gja1, Itm2c, Txndc15, Dnlz, Fos, Rangrf, Nptxr, Sdcbp, Rbm39, Htra3, Cops4, Capn15, Rpl23, Slc6a8, Perp,
Nudt4, Rps19, Psmd2, Tcea3, Pecr, Sparcl1, Hypk, Gpnmb, Pgap6, Laptm4b, Nit2, Hipk2, Cxxc5, Abra, S100a4, Pabir1, Mgat3, Vps51, Rgs2, Cdv3l1, Mrpl42, Pxmp2, Ckm, Slpi, Eif5,
Isca1, Fhl1, Sertad1, Vps25, Pccb, Ppp4r3a, Gem, Anxa2, Cryab, Psmd3, Bnip1, Napg, Arf5, Clu, Ifrd1, Ccng1, Adora3, Bhlhe41, Decr1, Asic3, Ywhah, Mmp2, Stmp1, Asxl1, Srsf5,
Ccn2, Akr1a1, Rpl10, Man1c1, Dusp5, Tmem82, Cox17, Ypel3, Tpm4, Acaa2, Ackr3, Tmed2, Cops9, Uqcc2, Gldc, Papss1, Hddc3, Fam162a, Tnni3, Sln, Mrps5, Ndufb7, Nrbp2, Mrpl11, Nlgn2,
Med1, Ctbs, Enc1, Inhbe, Id3, Penk, Banf1, Gpihbp1, Schip1, Apoo, Btg2, Anxa5, Rpl6, Ints13, H2az2, Usp2, Hadhb, Tnip1, Gbe1, Tsc22d1, LOC494529, Serping1, Hrc, Katnbl1, Coq10a,
Plk2, Stard10, Rps3a, Herpud1, Lrp1, Rela, Pld2, Tbca, Chst10, Csrp3, Habp4, Atp5mf, Tppp3, Txnip, Bst1, C10h17orf58, Aoc3, Etfb, Eef2, Atp5po, Fabp4, Camta2, Cox18, Eif4a1, Mcrip2,
Apoe, Rnf7, Dmac1, Hspb6, Rps11, Tceal9, Nipsnap1, Tns1, Id1, Ier2, Rps6, Scn7a, Klf4, Ghdc, Atp5f1a, Tnf, Lix1l, Rock2, Lamtor2, Fhl2, Pnpla2, Ehd2, Cd36, Acta2, Pde4b,
Sdhb, Phlda1, Bola1, Anapc5, Ddc, Cebpd, Wbp2, Rai14, Serpini2, Eif3g, Tln1, Nop53, Isg20l1, Hmga2, Csrp1, Mybpc3, Slc4a1ap, Rpl32, Cavin1, Ptgr1, Osgin1, Cyp51, Ppp2ca, Cox6a2, LOC685548,
Timp2, Zfp36l1, Cdk19, Tacr1, Acat1, Sars1, Tpm1, Trim72, Rd3l, Hrg, Clpp, Depp1, Cd63, RGD1561181, Ybx1, Fmc1, Rps20, Hdac5, Faap24, Zfp36, Kcna2, Actn2, Lmod2

Down-regulated or lower (327):
Ca14 Cr1l Serf2 Pttg1ip Timm17a Fth1 Actr10 Coq3 Vtn Tnni3k Uqcrh Mrps7 Tuba1b Ltbp4 Sf3b2 Casq2 Mrps9 Zfp330 Selenop Bckdhb Ldhal1 Ccni Rnf10 Dhrs11 Dst
Mtch2 Rcan2 Mrps23 Col5a3 Kiaa1191 Hnrnpk Tspan12 Ccn3 Cops6 Tpt1 Ppp2r1b Ppp1r3c Ppfibp1 Ddx6 Inha Paqr6 Usp5 Tagln2 Ccdc80 Gars1 Ndfip1 Cavin3 Bmal1 Ap2m1 Lamtor1
Egln3 Mylk3 RGD1564906 Ppif Col14a1 Araf Ca2 Slc48a1 Atp5pb Mkrn1 Mdh2 Prkar1a Lhfpl6 Pcsk6 Tmcc2 Sypl1 Vdac2 Myl3 Clpx Col1a1 Arhgef7 Ybx3 Ldb3 Tcf4 Doc2g
Rhot1 Cfl1 Ap1s2 Adam15 Tpm2 Uqcrc2 Gpx3 Akt1 Chordc1 Smap2 Smad5 Slc25a4 Bpgm Dlat Slc25a3 Pmp22 Alox15 Prph Immt Nid2 Urod Palm2akap2 Rmnd5a Mif Ndufs7
Rgs5 Snrnp27 Gpc1 Iqsec2 Ankrd46 Ciapin1 Atp5mc3 Plpp3 Swi5 Lypla2 Chpt1 Timm23 Ndufb5 Adprhl1 Mlip Psma6 Mrpl28 Pgam1 Eif2s1 Ddi2 Wsb2 Lgals1 Pgm2 Pacsin2 Scp2
Npc2 Atp5mc2 Prdx2 Mrpl16 Akr1b1 Tmem38a Rpsa Cdkn2c Tmem134 Apln Mknk1 Popdc2 Stmn1 Ppp1r14c Btbd1 Rps8 Arf4 Mpc1 Ddx27 Nploc4 Psmb3 Tjp1 Acadl Acy1 Nfib
Gadd45a Tspan3 LOC690109 Cisd1 Ndufa3 Flna Abraxas2 Irf1 Ppa1 Mrfap1 Tagln Dusp7 Ndufs2 Ntmt1 Wls Fads3 Xpo7 Tmed7 C13h1orf115 Miga2 Sptbn1 Tubb4b Bzw2 Arid2 Mfap5
Pitrm1 Pcolce Tsc22d4 Nrep Tcp1 Hspe1 Tceal8 Pacc1 Igfbp5 Smyd2 Vim Itpa Babam2 Col5a1 Coq7 Alas2 Cox7b Stat3 Acads Idh3g Dnajc15 Sert1 C1qbp Cox10 Ndufb10
Irf7 Emc10 Hip1r Cnppd1 Sorbs2 Mpp1 Ibsp Calm3 Phb2 Eln Ece1 Col4a5 Ramp2 Ephx2 Pfkm Nnat Agrn Plod1 Rsad2 Calm2 Sdhd Snx3 Timm10 Ints14 Rack1
Myh11 Dnpep Lrpprc Kgd4 Vdac3 Mfn2 Mrps30 Hk1 Pmm2 Mrps25 Rpl12 Rbis Ube2e2 Tle5 Ucp1 Ciao2b Wdr13 Mef2a Kat2b Cs Tmem65 Pgk1 Nap1l4 Sulf2 Ndufb11
Arl6ip5 Cul3 Ca3 Tmem147 Cycs Coa5 Ubl3 Sox18 Ehd1 Cox8b Lage3 Ccnd2 Dctn5 Ndufv2 Mgp Tomm20 Mrpl41 Ccdc141 Mag Sorbs1 Sparc Sub1 Fbxo11 Ndufb8 Obscn
Gabarap Afg3l2 Spink8 Ppp1r18 Ucp2 Inpp5a Fbln5 Clns1a Ptpn11 Mmp14 Cidea Psmc5 Cav1 Cnn1 Dyrk2 Selenof Anp32e Dcn RGD1561639 Ube2b Cdc42 Ldha Macrod1 Sh3bgr Snrpb
Pyroxd2 Hhatl Cox5a Atp5f1d Tfrc Nedd8 Hspb3 Atp1b1 Slc16a1 Echs1 Mdh1 Zfand6 Cdkn1a Atp5f1c Agl Txlnb Cd74 Acsl1 Ola1 LOC100125365 Srp72 Txn1 Pla2g5 Nme2 Gask1b
Dab2ip G3bp2
